Organism: Rattus norvegicus
Source: Enrichr library DrugMatrix
Set type: genes differentially expressed in rat or human cells and tissues after a compound
Resource: https://ntp.niehs.nih.gov/drugmatrix/

Up-regulated or higher (362):
A2m, Abcc6, Abhd2, Acadl, Acads, Acadvl, Acat1, Ace, Acox2, Acp2, Acta2, Adhfe1, Adprs, Adtrp, Ak4, Akap4, Akr1a1, Akr7a3, Alb, Aldh3a2, Aldh6a1, Amfr, Anapc11, Ang, Anp32a,
Aox1, Apcs, Apoa1, Apoe, ARD1, Arg1, Arhgef19, As3mt, Asgr1, Asgr2, Asic3, Atp5f1a, Atp5f1c, Atp5f1d, Atp5mc2, Atp5mc3, Atp5mf, Atp6v0b, Atp6v1c1, Baat, Babam1, Bach1, Bri3, Bsg, C13h1orf115,
C18h18orf32, C1qb, C1qc, C1s, C3, Cavin3, Ccdc47, Ccs, Cd302, Cd74, Cdo1, Cenpi, Cfl1, Chmp5, Cideb, Cisd3, Clta, Clu, Cmbl, Cnpy3, Col18a1, Commd5, Comt, Cops9, Copz1,
Cox17, Cox7b, Cp, Cpb2, Cpn1, Cpt1a, Creg1, Cstb, Ctdsp1, Ctsf, Cuta, Cyp2a2, Cyp2c6, Cyp4f6, Cyp51, Dazap1, Dcxr, Dgat2, Dhrs3, Dio1, Dnpep, Dus1l, Dusp3, Echdc2, Eci3,
Eef1b2, Eef1g, Eef2, Ei24, Eif2s2, Eif3g, Eif3h, Emc10, Emc3, Ephx1, Etfb, Exosc4, F10, F5, Fabp1, Fabp7, Fads1, Fads2, Fahd1, Fasn, Fbp1, Fbxo9, Fbxw5, Fcgrt, Fcna,
Fetub, Fgb, Fkbp11, Furin, G0s2, G6pc1, Gabarap, Gadd45gip1, Gamt, Gc, Gcgr, Gch1, Gdf15, Gmppa, Gne, Grhpr, Gspt1, Gsta3, Guk1, Hacd2, Hacl1, Hadh, Hcfc1r1, Hexa, Higd2a,
Hmgb1, Hmox1, Hpn, Id2, Immt, Itih4, Itm2c, Ivd, Jagn1, Kdelr1, Kif2c, Klf9, Lamp1, Lamtor1, Lamtor2, Larp4b, Ldha, Lgals8, Lipc, LOC100910973, LOC679725, Lrp1, Macrod1, Mag, Manf,
Masp2, Mat1a, Mbl1, Mfsd2a, Mgat4b, Mgst1, Mpc1, Mpp1, Mrfap1, Mrpl32, Mrpl41, Mrps28, Msmo1, Mtarc1, Mtarc2, Mtor, Mvk, Myd88, Myh9, Naxe, Ncln, Ndufa3, Ndufa5, Ndufb11, Ndufb7,
Ndufb8, Ndufs2, Ndufs7, Nfib, Nit1, Nme2, Nop10, Npc2, Nr1h3, Nsdhl, Oaf, Olig1, Os9, Osgin1, Ostf1, Pah, Palmd, Park7, Pccb, Pck1, Pemt, Pgap6, Pgls, Pigr, Plau,
Plbd1, Plg, Pmm2, Pmpca, Pc, Pon1, Ppa1, Ppm1a, Ppp1ca, Prelid1, Prkd3, Prodh2, Prph, Psmb3, Psmb4, Psmb7, Psmd3, Psme1, Pts, Pttg1ip, Puf60, Pxmp2, Rab17, Rab29, Rab5if,
Rac1, Ran, Rarres2, Rbm25l1, Rbm8a, Rbp1, Rcl1, Reep6, RGD1561181, RGD1565157, Rmnd5a, Rnaset2, Rnf10, Rnls, Rnpep, Rpl10a, Rpl23, Rpl29, Rpl32, Rpl39, Rpl6, Rps10, Rps11, Rps17, Rps20,
Rrbp1, S100a16, Sar1b, Sc5d, Sdc2, Sdf2l1, Sdhb, Sdhd, Selenof, Selenop, Selenow, Serpina10, Serpina11, Serpina3c, Serpina3m, Serpina3n, Serping1, Sgta, Shmt2, Slc10a1, Slc22a1, Slc22a7, Slc37a4, Slc38a3, Slco2b1,
Smim14, Smpd1, Smpdl3a, Sorbs1, Sparc, Spcs3, Spp2, Sqor, Srd5a1, Srrm2, Srsf5, Ssna1, Ssr2, Ssx2ip, Stard10, Stat2, Stat3, Stmp1, Strn4, Sumo3, Supt16h, Tgoln2, Timm8a1, Tln1, Tm9sf2,
Tmed7, Tmem150a, Tmem176a, Tmem205, Tmem208, Tmem214, Tmem223, Tmem248, Tmem53, Tnfrsf1a, Tnfrsf9, Tob2, Tor1a, Tpcn1, Tprg1l, Tpsb2, Tpt1, Tram1, Trim11, Tsc22d1, Tsku, Tst, Tubb4b, Txn1, Ube2r2,
UGT1A6, Uqcrh, Urah, Use1, Usf2, Vkorc1, Vtn, Wbp2, Wfdc2, Yars1, Ypel3, Zc3h15-ps3

Down-regulated or lower (238):
Acadm Gstm1 Haao Kmo Adi1 Nlgn2 Gsta2 Fahd2a LOC120101643 Nedd4 Vps51 Erlin1 Pabir1 Fndc3a Mrpl9 Snrpel1 Gls2 Cyp3a18 Slc25a3 Stac3 Smad5 Gjb1 Ldhal1 Acly Crot
C4bpb Sub1 Atp1b1 Tfrc Pgam1 Bkgd Adh1c Dynlt3 Marchf6 Glyatl2 Akr1d1 Copb2 Itih3 Cyp2c11 Polg2 Marveld1 Sephs2 Insig2 SULT1C1 Uox Abcb11 Rps3a Nnt Hprt1 Cept1
Upb1 Fst Prdx4 Il1rap Sert1 Klkb1 Tmem97 Tars1 Cyp2f4 Hrg Swi5 Ephx2 Ivns1abp Lage3 Grpel1 P4hb Mrps23 Ctsl Pdia3 Vrk3 Ifngr1 Acsl1 Hnrnpm Mrpl28 Ibsp
Cox5a Tfam Cth Adora3 Aqp5 CES5 Rheb Arhgef28 Isca2 Rad23b Psma4 Ak3 Perp Cfi Dpyd Slco1a1 Tmed2 Inhbe Mrps5 Ppp1r3c Capn15 Pon2 Ugt2b15 Gk Scn4a
Decr1 Nptxr Cycs Dapk1 Hnrnpk Canx Acaa2 Otc Psma6 HSD3B Gnb1 Faap24 Ctsc Bcap31 Selenbp1 Rpl12 Araf Retsat Acyp1 Nme3 Ubl4a Slc39a8 Popdc2 Hspe1 Acsm2
RGD1565889 Tat Rpl10 Fh Rpsa Chst10 Lman1 Cd63 Clcn1 Banf1 Eif2s1 Slc22a18 Nrep Psme4 Cpd Apoc1 Nipsnap3a Azgp1 Ugdh Alad Dmgdh Scp2 Tmed9 Mmp2 Prodh1
Ufsp2 Dusp2 Nudt7 Ankrd13c Lsr Fmo1 Sds Sod1 C5l1 Cyp2e1 Papss2 Esd Cyp2c22 Clpx Sult1a1 Map2k5 Zfp36l1 Hmga2 Ndufb10 Ccdc80 Nr1h4 Acsl4 RGD1564906 Clp1 Mal2
Mrpl16 C1qbp Vdac3 Sult1e1 Atp5po Urod Cyb5a Orm1 Dennd2b Kcna2 Calm2 Dhtkd1 Ccl6 Cyp1a2 Tpd52l2 Tacr1 Ca3 Cyp7a1 Fth1 Avpr1a Fmo5 Cdv3l1 Phb2 Akr1c14 Bckdhb
Srsf11 Atosa Arf5 Ghdc Apoa2 Rps19 Rps6 Rrp7a Nfe2l2 Pnp Pdk1 Hibadh Zfhx4 Ehhadh Cyp3a23-3a1 Med1 Tbca Cdc50a Ube2b Psmd6 Atp5pb Abcb6 Mgat3 Hp Peli1
Dusp7 Glod5 Gstt3 Acox1 Npm1 Slc27a2 Napa Pecr Sccpdh Btf3 Tmem14c Dnase1l3 Txnip

Set: Doxorubicin-0.65 mg/kg in Saline-Rat-Liver-1d
